# BRD-K76401790_JNK-IN-5A_A375_24_h_0.12_um

Organism: Homo sapiens
Source: Harmonizome dataset LINCS L1000 CMAP Signatures of Differentially Expressed Genes for Small Molecules
Set type: small molecule perturbation
Association: gene-small molecule associations by differential expression of gene following small molecule perturbation
Measurement: gene expression by L1000 assay

Increased expression (100):
1060P11.3, ACTN1, ARHGEF2, ARL14, ASAP2, ASS1, ATF3, BIRC3, BMP2, BTG2, CA2, CCN1, CCND2, CD163, CD55, CDKN1A, CLGN, CXCL13, DACH1, DDB2, DHRS2, DUSP14, DUSP2, DUSP5, DYRK3,
EGR1, EGR2, EGR3, ESR1, FAS, FCMR, FDXR, FGFR2, FOSB, FOSL1, GADD45A, GATA3, GDF15, GRIA2, GRWD1, H1-2, H2AC6, H2BC12, H2BC12L, H2BC5, H2BC6, H2BC7, H2BC9, H4C8, HBEGF,
HHEX, HMOX1, HSPA4L, IER2, IER3, IER5, IFRD1, IGHM, KCTD5, KLF4, KRT14, KRT17, LAMA3, MAFB, MAFF, MARCHF3, MCL1, MMP9, MOK, MTSS1, NCAM1, NTRK2, NUPR1, PALLD, PEG3,
PHLDA1, PHLDA2, PIH1D1, PLK2, PMAIP1, PPP1R15A, PROM1, REEP1, RGS1, RGS2, RIOK3, S100P, SERPINB5, SESN1, SLC30A1, SNAI2, SOX9, SPON1, TFF1, TIPARP, TMEM158, TOB1, TSC22D3, VDAC1, ZMAT3

Decreased expression (79):
- ADA2 (adenosine deaminase 2)
- AKR1B10 (aldo-keto reductase family 1 member B10)
- AKR1C1 (aldo-keto reductase family 1 member C1)
- AKR1C2 (aldo-keto reductase family 1 member C2)
- AKR1C3 (aldo-keto reductase family 1 member C3)
- ALDH2 (aldehyde dehydrogenase 2 family member)
- AMACR (alpha-methylacyl-CoA racemase)
- ANXA1 (annexin A1)
- AQP3 (aquaporin 3 (Gill blood group))
- B4GALT5 (beta-1,4-galactosyltransferase 5)
- BNIP3 (BCL2 interacting protein 3)
- BPIFA1 (BPI fold containing family A member 1)
- CD58 (CD58 molecule)
- CDK1 (cyclin dependent kinase 1)
- CEACAM5 (CEA cell adhesion molecule 5)
- CEACAM6 (CEA cell adhesion molecule 6)
- CEMIP (cell migration inducing hyaluronidase 1)
- CFI (complement factor I)
- CHEK2 (checkpoint kinase 2)
- COL1A2 (collagen type I alpha 2 chain)
- COL3A1 (collagen type III alpha 1 chain)
- COL5A1 (collagen type V alpha 1 chain)
- COL5A2 (collagen type V alpha 2 chain)
- COL6A3 (collagen type VI alpha 3 chain)
- CST1 (cystatin SN)
- DPYD (dihydropyrimidine dehydrogenase)
- DPYSL3 (dihydropyrimidinase like 3)
- EPHX1 (epoxide hydrolase 1)
- ERBB3 (erb-b2 receptor tyrosine kinase 3)
- FSTL1 (follistatin like 1)
- GLS (glutaminase)
- GNAS (GNAS complex locus)
- GPX2 (glutathione peroxidase 2)
- HMGA2 (high mobility group AT-hook 2)
- HMGB3 (high mobility group box 3)
- HSD17B11 (hydroxysteroid 17-beta dehydrogenase 11)
- IFITM1 (interferon induced transmembrane protein 1)
- IFITM2 (interferon induced transmembrane protein 2)
- IGFBP5 (insulin like growth factor binding protein 5)
- IGFBP6 (insulin like growth factor binding protein 6)
- IGFBP7 (insulin like growth factor binding protein 7)
- IL1R1 (interleukin 1 receptor type 1)
- IMPA2 (inositol monophosphatase 2)
- IPO13 (importin 13)
- KCNJ15 (potassium inwardly rectifying channel subfamily J member 15)
- LAPTM4B (lysosomal protein transmembrane 4 beta)
- LGALS3BP (galectin 3 binding protein)
- LPAR1 (lysophosphatidic acid receptor 1)
- LTBP1 (latent transforming growth factor beta binding protein 1)
- MDH1 (malate dehydrogenase 1)
- MELK (maternal embryonic leucine zipper kinase)
- MLLT11 (MLLT11 transcription factor 7 cofactor)
- NREP (neuronal regeneration related protein)
- NRP1 (neuropilin 1)
- PCYOX1L (prenylcysteine oxidase 1 like)
- PGM1 (phosphoglucomutase 1)
- PLPP2 (phospholipid phosphatase 2)
- PPIC (peptidylprolyl isomerase C)
- RGS17 (regulator of G protein signaling 17)
- RHOBTB1 (Rho related BTB domain containing 1)
- S100A7 (S100 calcium binding protein A7)
- SCD (stearoyl-CoA desaturase)
- SCGB1A1 (secretoglobin family 1A member 1)
- SEL1L3 (SEL1L family member 3)
- SERPINE2 (serpin family E member 2)
- SFTPA2 (surfactant protein A2)
- SFTPB (surfactant protein B)
- SLC1A1 (solute carrier family 1 member 1)
- SPARC (secreted protein acidic and cysteine rich)
- SPRR3 (small proline rich protein 3)
- SPTSSA (serine palmitoyltransferase small subunit A)
- SRPX2 (sushi repeat containing protein X-linked 2)
- TF (transferrin)
- TOP2A (DNA topoisomerase II alpha)
- TUBB4B (tubulin beta 4B class IVb)
- UBE2C (ubiquitin conjugating enzyme E2 C)
- UCHL1 (ubiquitin C-terminal hydrolase L1)
- WFDC2 (WAP four-disulfide core domain 2)
- WWTR1 (WW domain containing transcription regulator 1)
